E2F4 KO MOUSE GSE11039 CREEDSID GENE 1167 DOWN
Mus musculus (genes given as human orthologs), ChEA3 benchmark signatures

Content: genes that go down after a single transcription factor is knocked out, knocked down or overexpressed (GEO study)

Genes (334):
EFEMP2, GRB14, INHBA, ATP5F1E, ATP6V0E1, PRR13, TCEAL9, TMEM223, FBN2, DSTN, SERPINE1, GAS1, CKAP4, NPC2, OAZ1, GJB2, TXNRD1, RCN3, ATP1B3, SMOC2, ITM2C, COL3A1, RRAGA, PTN, JUNB,
CST3, TUBA4A, NME2, DNAJA1, PLA2G7, ERRFI1, CTSB, PSMB5, TGFB3, PSMB7, TSPO, MXRA8, MMP2, PRRX1, RPL39L, TBCB, COL6A1, PFDN2, SHISA5, ARL6IP5, IER2, ERCC1, MAN2A1, BGN, VTI1B,
CCND1, PRDX2, CDIPT, CD9, PTEN, PSMA4, COXFA4, HACD1, P4HB, TMED3, THY1, TIMP2, NQO1, RHOJ, CAV1, RPL36A, B2M, UGDH, NEDD4, ACTB, DUSP1, SLBP, COX6A1, LOXL3, MYL9,
CSDE1, CAV2, CAPZA2, AQP1, AMOTL2, UQCRH, RPL12, GREM1, LOX, NIBAN2, ARPC5, ZDHHC20, STAT3, CXCL5, GSTP1, PTGS2, NDUFA7, IFITM2, AHR, AKR1A1, COL1A1, ATP5MK, RSU1, KLHL9, TPM2,
CCN5, LTBP1, FTH1, FBN1, RTN4, PLPP3, CSTB, APP, PTGES3, MALAT1, GREM2, PPBP, FKBP9, ANGPTL2, CMPK1, PSAP, WDR1, MGP, TMEM45A, CYP1B1, MYL6, PKD2, VCL, TNC, LPP,
BICC1, AP1S1, EMP3, RPSA, SRP14, ARCN1, RABAC1, CCN1, GSTO1, PRDX5, HSPB1, CPE, RPL28, NDUFC1, PTMA, AK1, RPS28, CD81, CNN1, TM4SF1, CTSD, IL33R, PSMB2, MRFAP1, DAD1,
F3, SKP1, RANBP1, RAC1, CHMP5, HSBP1, ACTR2, MBNL1, SNAP47, MTAP, COX7A2L, CAPZB, TIMM17A, NFKBIA, ARPC3, FBLN2, EPHX1, S100A11, EGR1, RHOA, CAPG, MICOS10, SELENOW, PHLDB2, RPL39,
POLR2K, SPARC, GPX4, RNASE4, ESD, COL12A1, RPL22L1, H2BC4, PLPP1, IQGAP1, DAP, MAP4K3, PHLDA1, TMEM98, IFITM3, COL6A2, AEBP1, GLIPR1, FN1, HAS2, CTTN, TIMP1, SDC4, S100A4, HEXA,
ENC1, PCNA, PRNP, SRSF9, CLIC4, CCND2, BASP1, WNK1, ARL3, GJA1, RHOB, GPC1, CAP1, RACK1, ITGB5, FAU, UFC1, YAP1, PTGR1, CYB5A, COL5A1, THBS1, KDELR2, PLA2G4A, FRMD6,
ATP5PF, BSG, JUN, GOLGA7, H2BC13, GPX1, SGK1, RPS4XP3, LUM, ANXA8, RPS26, PDPN, CSRP1, FST, TMED2, SOCS5, COL1A2, CAPZA1, PHLDA3, LGALS1, PCOLCE2, LRP10, CDC42EP3, RPL6, SUMO2,
EREG, DNAJB4, HNRNPAB, TNFRSF1A, H1-2, NFIX, IGFBP4, SERPINE2, TUBA1B, MSRB1, TPT1, GNAI2, PALLD, COL6A3, LTBP2, PTX3, OST4, CAVIN2, NDRG4, POMP, DYNLL1, GADD45G, LXN, SNX17, FXYD5,
MESD, CNN2, SPP1, UBA52, ITM2B, GABARAP, COX4I1, COX6B1, SARAF, PRDX1, UCP2, NR4A1, PSENEN, CGGBP1, RHOC, ECM1, ID3, ACTA1, GNG5, PFN1, PRRX2, DNM3OS, RPS23, PEBP1, DYNLT3,
H2AX, PPP4C, VKORC1, COLGALT1, MT2A, KRTCAP2, EMP1, ID1, FHL1, MYADM, CAPN2, LGALS3, SEC61B, SOAT1, TNFRSF12A, RND3, PRKCSH, SH3BGRL3, XIST, DOK1, PLOD3, CCDC80, LAPTM4A, CTNNB1, P3H4,
CCL7, NAE1, RPS18, NDUFA13, PGRMC1, MORF4L2, RNF149, SRSF5, OSMR
